Experiment: YY1
Organism: Homo sapiens
Source: ChEA3 benchmark signatures
Content: genes that change after knockdown of a transcription factor in a lymphoblastoid line

Genes (600):
ABCA6, ABHD14A, ACD, ACOT4, ACOT7, ACP5, ACTMAP, ADAM15, ADCK2, ADGRE1, AFG3L1P, AK2, AKAP8, AMMECR1, ANGEL2, ANKDD1A, ANXA7, AP2M1, ARFGAP2, ARL2BP, ARMCX2, ARMCX5, ARV1, ASB9, ASF1A,
ATG12, ATG9A, ATOSB, ATP5MC2, ATP5MF, ATP6V1B2, ATP6V1E2, ATP6V1G2, ATP8B4, ATXN7L3, B3GALNT1, B3GNT2, B9D2, BAZ2B, BCAT2, BCL2L13, BCL2L2, BCO1, BEX3, BEX4, BEX5, BIRC6, BLCAP, BMS1, BUD23,
BZW2, C18orf54, C1orf198, C1orf52, C5AR1, CA4, CABLES2, CAMP, CARHSP1, CBY1, CCDC167, CCDC24, CCDC90B, CCDC92, CCDC93, CCND1, CCND3, CCNF, CCT2, CD163L1, CD46, CDC25B, CDK10, CDK19, CDK5RAP2,
CDK5RAP3, CEP43, CFD, CHCHD10, CHMP1B, CHMP4B, CIRBP, CKAP2L, CLDND1, CLECL1, CLK1, CLK2, CMC2, CNIH4, CNOT6L, COA3, COMMD10, COPS7A, COQ2, COQ9, CPNE3, CREG1, CRKL, CRTC3, CSE1L,
CTNNA1, CTSB, CTSS, CUTA, CXCL10, CXCL14, CXCL16, CXCL8, CYB561A3, CYBRD1, CYC1, DBNDD1, DCLRE1A, DCTN3, DDT, DEAF1, DECR2, DENND2D, DESI2, DHX9, DLX1, DMKN, DMTF1, DOLPP1, DPCD,
DRAP1, DSG2, DSN1, DTD1, DTX3, DUSP3, E2F2, EARS2, EDF1, EFHD2, EID3, EIF2B2, EIF4E3, ELP4, EMC8, EMG1, ENOSF1, ENTPD1, EPHX2, EPN1, EPOP, ESD, ESYT1, ETFA, EVI5L,
EXT2, F13A1, FADS1, FAF2, FAM111A, FAM216A, FAM89B, FBXO28, FBXO6, FCRL2, FEZ2, FKBP3, FLOT2, FOXJ2, FTL, GAPT, GART, GATD3, GBGT1, GFOD1, GLA, GLMP, GLYCTK, GMIP, GON7,
GOPC, GPATCH3, GPSM3, GRM8, GRSF1, GSTZ1, GTPBP3, GYPC, H1-0, H2AX, HACD1, HACL2, HCFC1, HEATR6, HERC5, HINFP, HMCES, HNRNPA2B1, HPRT1, HSCB, HSD17B14, HSPH1, IFFO1, IFI27L1, IFT57,
IGBP1, IGFLR1, IKZF2, IL17RB, IL1B, IL32, ILF2, INF2, INKA1, INO80E, INSIG1, INTS12, IQCK, ISCU, ITGA4, ITGB5, IVD, JOSD1, KAT2A, KAT2B, KAT6A, KAT8, KDM3B, KDM4A-AS1, KIDINS220,
KIFAP3, KLHL12, KLHL21, KLHL22, KLHL36, KNL1, KREMEN2, LAG3, LCMT1, LGMN, LHPP, LINC00339, LINC02245, LOC440934, LOC93622, LPAR2, LRP8, LSM8, LTBP3, LY6G5C, LY9, LY96, LYLDT1, LYRM2, MAD2L2,
MAGED1, MAP1LC3A, MAP1LC3B, MAP3K11, MAPK3, MAPKAPK3, MAST3, MBOAT7, MCF2L2, MCPH1, MDC1, MED4, METTL1, METTL23, METTL25, MGAT1, MGST1, MIR1228, MLKL, MMGT1, MND1, MORC2-AS1, MOV10, MPC2, MPI,
MPP1, MPPE1, MRPL17, MRPL22, MRPL37, MRPL40, MRPL52, MRPS15, MRPS25, MTHFD2L, MVP, MYB, MYBPH, MYOM2, NAA15, NAP1L5, NBDY, NCK1, NDUFA6, NDUFAF8, NDUFS7, NEK1, NENF, NEUROG2, NFYA,
NFYC, NICN1, NIN, NIPSNAP1, NME3, NMRAL1, NPLOC4, NPM3, NQO1, NR1H3, NT5C3B, NTAN1, NUCKS1, NUDT16L1, NUDT7, NUMB, NUSAP1, OAT, OIP5, OXSR1, P4HTM, PAFAH1B1, PAICS, PAOX, PAXBP1,
PCBP4, PCCB, PDCD2L, PECR, PELI1, PEPD, PEX11A, PEX11B, PFKP, PGLS, PGPEP1, PGRMC1, PHF19, PHLPP2, PIGA, PIGK, PIK3CD, PIK3IP1, PITHD1, PITRM1, PKD2, PLEKHA1, PLEKHO2, PLIN2, PLOD2,
PLS1, PMF1, PNKD, PNMA1, PNOC, POGLUT1, POLE4, POLR3B, POLR3GL, POP5, POTEKP, PPIL1, PPME1, PPP3CB, PRADC1, PRKCB, PSMB5, PSMD10, PSMF1, PTBP2, PTK2, PUDP, QTRT2, RAB27A, RAB29,
RABAC1, RABL3, RAD1, RAD54L, RADX, RALY, RANGAP1, RBKS, RBMX, RELCH, RGCC, RHOG, RHOU, RIMKLA, RIMKLB, RING1, RIPK3, RITA1, RMDN3, RMI2, RNASE6, RNF121, RNF14, RNF4, RNF5P1,
RPL39L, RPL41, RPP25L, RPP40, RPS15, RPS24, RRAGA, RRAS, RRAS2, RSBN1L, RUNX1, RWDD2A, S100A10, SAE1, SARAF, SARS2, SBNO1, SCD, SDF4, SDHAF2, SEC62, SELL, SEM1, SERINC1, SGSM2,
SH2D3C, SH3BP1, SH3PXD2A, SHISA5, SHLD1, SHTN1, SIGIRR, SIX5, SKA1, SKIC8, SLAIN2, SLC17A3, SLC1A4, SLC20A1, SLC25A1, SLC25A28, SLC25A37, SLC25A43, SLC31A2, SLC35B4, SLC61A1, SLC7A1, SMIM1, SMIM30, SNHG1,
SNHG6, SNRPB, SNTB2, SNX13, SNX5, SPAG7, SPATA20, SPATA24, SPATA2L, SPECC1, SPPL2A, SPRED2, SPSB2, SRA1, SRPRB, SRRD, SRSF2, SRSF6, SSH2, SSU72, ST13, ST6GALNAC6, STAM2, STRADB, SUPT5H,
SURF2, SUSD6, SYT11, SYTL3, TALDO1, TBC1D10B, TBC1D10C, TBX15, TCEA2, TCEAL3, TCEAL4, TCIRG1, TDP1, TERF2IP, TESK1, TEX10, TEX264, TFCP2, TGM2, THOP1, TIAL1, TIGD5, TMEM11, TMEM115, TMEM116,
TMEM143, TMEM179B, TMEM185B, TMEM216, TMEM33, TMEM59, TMEM59L, TMEM70, TMEM80, TMEM91, TMOD1, TMUB1, TMUB2, TNS3, TP53BP1, TP53I3, TP53INP2, TP53TG1, TPGS2, TRA2B, TRAPPC9, TRIM27, TRIM41, TRIM47, TRMT10A,
TSPAN17, TSPAN3, TTC31, TTC5, TTC9, TUG1, TXNDC15, TXNRD2, UBAC1, UBAP1, UBE2L3, UBE2V1, UBE4B, UBOX5, UBR7, UBXN2B, UFC1, UHMK1, USP22, VDAC3, VLDLR, VMA22, VPS11, VPS35L, VPS51,
WDR20, WDR4, WDR54, WDR74, WDR83OS, XIST, YBX3, YDJC, YIPF2, YME1L1, YPEL5, YWHAE, YY1, ZBTB21, ZBTB22, ZBTB38, ZBTB4, ZBTB48, ZC3HC1, ZCCHC17, ZCRB1, ZFAND2A, ZFP90, ZFYVE26, ZMAT2,
ZMYM2, ZNF143, ZNF146, ZNF17, ZNF197, ZNF2, ZNF211, ZNF227, ZNF280C, ZNF319, ZNF503, ZNF564, ZNF586, ZNF671, ZNF672, ZNF684, ZNF688, ZNF689, ZNF707, ZNF721, ZNF746, ZNF814, ZNF816, ZSCAN9, ZWILCH
